# CB-52-IL46_1uM

Organism: Homo sapiens
Source: Harmonizome dataset NIBR DRUG-seq U2OS MoA Box Gene Expression Profiles
Set type: drug perturbation
Association: gene-drug perturbation associations by differential expression of gene following drug perturbation
Measurement: gene expression by RNA-seq

Dose=1uM, 6-(4-Chloro-benzenesulfonylamino)-5-pyridin-3-yl-hexanoic acid; hydrochloride;0.5hydrate (Novartis, 10091337)

Increased expression (25):
- BUD31 (BUD31 spliceosome associated protein)
- RPL35A (ribosomal protein L35a)
- ROMO1 (reactive oxygen species modulator 1)
- GSTP1 (glutathione S-transferase pi 1)
- RPL41 (ribosomal protein L41)
- POLR2L (RNA polymerase II, I and III subunit L)
- UQCR10 (ubiquinol-cytochrome c reductase, complex III subunit X)
- RPS14 (ribosomal protein S14)
- MYL12B (myosin light chain 12B)
- RPS27 (ribosomal protein S27)
- RPLP2 (ribosomal protein lateral stalk subunit P2)
- COX6B1 (cytochrome c oxidase subunit 6B1)
- RPLP1 (ribosomal protein lateral stalk subunit P1)
- NDUFA3 (NADH:ubiquinone oxidoreductase subunit A3)
- ATP5MF (ATP synthase membrane subunit f)
- RPL38 (ribosomal protein L38)
- ATP5F1E (ATP synthase F1 subunit epsilon)
- RPL37A (ribosomal protein L37a)
- RPL39 (ribosomal protein L39)
- RPS15 (ribosomal protein S15)
- FAU (FAU ubiquitin like and ribosomal protein S30 fusion)
- RPL19 (ribosomal protein L19)
- UBL5 (ubiquitin like 5)
- MRPL40 (mitochondrial ribosomal protein L40)
- BLVRB (biliverdin reductase B)

Decreased expression (10):
TAF8, DDX18, ZBED1, PKM, PPM1G, CCNI, ZNF740, COPG1, PHGDH, DHX33

Link: https://pubchem.ncbi.nlm.nih.gov/compound/10091337
